Organism: Homo sapiens
Source: Harmonizome dataset CM4AI KOLF21J CRISPRi Gene Perturbation Atlas
Set type: gene perturbation
Association: gene-gene perturbation associations by differential expression of gene A following perturbation of gene B
Measurement: gene expression by RNA-seq

Increased expression (202):
H4C14 FAIM2 ALDOB ZAN NOXO1 CDH5 DCLK3 MROH2A SBSN MROH5 CPA4 AKNAD1 LOC122539214 CD79A SLC17A6 ALAS2 CNGB1 XKR3 MEIOSIN HPR DNAJC22 ATOH1 REN DHRS9 SYCP2
DNASE1L2 MAGEA4 XPNPEP2 FABP1 SPINK4 SIGLECL1 GJA3 VTN CARD18 MED24 EPPIN HBA1 RSPO3 NEU4 SPINT3 MTERF1 ABCG5 TDRD9 FSCN2 CRX PAX7 UCP1 SOX14 DPEP2 TNFSF15
F2 CXorf65 SKOR2 TMEM100 MUC5B MAD1L1 LIPJ CLDN9 SMLR1 KRT80 MYH7 SCEL AVPR1B GBP6 ATPSCKMT PLAAT4 ANKRD40CL CCDC190 ELOA2 H2BC3 DUSP29 GREP1 PRRT1B C1orf232 REELD1
C20orf202 C1QTNF9B DOK2 CHRD LIX1 ULBP1 MSX2 OR2AT4 TBX5 MYOG RASAL1 PIWIL1 EXOC3L4 LRRC3C COPE ROPN1 IL16 LTK GATA4 HTR3C LOC122455340 PYHIN1 CDHR5 LCN1 LHFPL2
BPIFB1 ERICH6B OR1M1 HMGCS2 TRADD NOX1 NANOGNB CLRN1 SLC25A52 PCDHGB2 KCNK3 CNPY1 GP5 DQX1 CRYBB2 ART1 DRD2 MUC13 POU4F1 CSNK1A1L IL27 OTP WNT10A ADAM18 DKK1
CHMP4C CTRB1 HIGD2B CTSW MS4A7 SIAH3 PTPN22 SPEF1 TAAR1 TSLIG3C SCNN1B GDPD5 SLC17A5 PIEZO2 CX3CR1 TAS2R10 MYOZ2 CEACAM20 CABP4 ACY3 ASCL2 ICAM2 GREM1 NPC1L1 MNX1
CD34 FGF7 CD3E NPR3 TGM4 CCNO OR11G2 MSLN LRRC38 OR13A1 SLFN12L ALLC SPINK6 WNT9B IRAK2 IGDCC3 TPM1 CLEC11A GID4 COL23A1 ZNF749 GPR173 RFC3 ZMYM6 MEAF6
ABCA13 CPEB3 SLAIN2 BANF2 ART4 MYL11 TPPP3 PANX2 GALNT8 CAPN10 PPP1CA EIF3C NAPEPLD ARAF TSEN2 MCMBP COG1 BCL11B HDDC2 SH3YL1 BDNF H3C7 EPHX2 B4GALT2 ADPRM
EYA2 ALOX5

Decreased expression (91):
MED13 NRSN1 MYO1G ZNF668 WFDC13 PITX3 CLDN5 DOK3 LAMP3 FGF16 WBP2NL MAST3 DGKE DUXB FBXL2 TRPV5 ADAMTS5 CD68 CPB2 JOSD2 SULT6B1 CENPL ANXA13 CCDC154 GOLGA8K
FTCDNL1 KLK3 BPNT2 TEDC1 SERPINB8 ANKRD42-DT ZPBP BHLHA15 APBB1IP ANO3 SETDB2 TMPRSS11A FRK C2CD4D MAGT1 VMO1 CA4 NBPF10 SLC16A13 MAPK15 GOLGA6L9 ZSWIM3 INHA DHRSX ZNF525
ERCC6L2 FGD3 CDK8 SREBF2 WDR43 DNAAF19 GBX2 KICS2 HDAC1 PHF2 COA4 SELENOS ACAA1 R3HDM1 THNSL2 CD48 CHRNA9 ZNF239 RRP36 TNKS IP6K1 CA2 BGLAP SAV1 AP3B2
TRNAU1AP PCOLCE PRPF31 RAB30 GATB DGCR2 SLC35F2 HSPA1A CORO1C MSANTD3 AOPEP ITGAM TMEM116 ACTR6 ZNF488 PEX11A

Gene set: NKIRAS2
NFKB inhibitor interacting Ras-like 2.  (NCBI Entrez Gene Database, 28511)
